Organism: Homo sapiens
Source: Enrichr library LINCS L1000 Chem Pert
Set type: genes differentially expressed after treatment with a drug or compound
Resource: https://clue.io/

Up-regulated or higher (47):
BMAL1, CD6, GZMH, BLNK, PLSCR3, KHDRBS1, FOXO3, KCNK7, FPGS, BABAM2, DR1, PLXNC1, POU4F3, IGHM, ASPA, PRDM2, ZNF83, APPBP2, GINS3, NPRL3, COLGALT2, CCR2, ASB9, ANGPT2, GM2A,
DCAF11, HCG4B, ITGBL1, CD68, GRK6, PPP1R7, XK, ZNF821, MBTPS1, ANO2, PLXNB2, POLR1C, SCARB1, IL22RA1, PTMA, ZNF862, ATG9A, MELK, APRT, KIF18B, CGREF1, NTRK2

Down-regulated or lower (43):
- ABCF2 (ATP binding cassette subfamily F member 2)
- ACAA2 (acetyl-CoA acyltransferase 2)
- AFM (afamin)
- AKR1B1 (aldo-keto reductase family 1 member B)
- ALG12 (ALG12 alpha-1,6-mannosyltransferase)
- AMACR (alpha-methylacyl-CoA racemase)
- ATF7IP (activating transcription factor 7 interacting protein)
- ATG3 (autophagy related 3)
- ATP2B3 (ATPase plasma membrane Ca2+ transporting 3)
- C2CD5 (C2 calcium dependent domain containing 5)
- C6orf62 (chromosome 6 open reading frame 62)
- CACNA1I (calcium voltage-gated channel subunit alpha1 I)
- CACNB1 (calcium voltage-gated channel auxiliary subunit beta 1)
- CACNG4 (calcium voltage-gated channel auxiliary subunit gamma 4)
- CCDC30 (coiled-coil domain containing 30)
- CCL19 (C-C motif chemokine ligand 19)
- CCL5 (C-C motif chemokine ligand 5)
- CD6 (CD6 molecule)
- CD63 (CD63 molecule)
- CENPS (centromere protein S)
- CHCHD7 (coiled-coil-helix-coiled-coil-helix domain containing 7)
- DTNA (dystrobrevin alpha)
- EHMT1 (euchromatic histone lysine methyltransferase 1)
- EIF1AX (eukaryotic translation initiation factor 1A X-linked)
- EIF2B3 (eukaryotic translation initiation factor 2B subunit gamma)
- ESS2 (ess-2 spliceosome associated protein)
- FTSJ1 (FtsJ RNA 2'-O-methyltransferase 1)
- GMFB (glia maturation factor beta)
- H2BC8 (H2B clustered histone 8)
- HAVCR1 (hepatitis A virus cellular receptor 1)
- HTR5A (5-hydroxytryptamine receptor 5A)
- JPT2 (Jupiter microtubule associated homolog 2)
- LINC01565 (long independently transcribed non-coding RNA 1565)
- NEU2 (neuraminidase 2)
- NOSIP (nitric oxide synthase interacting protein)
- PHKG2 (phosphorylase kinase catalytic subunit gamma 2)
- PIGB (phosphatidylinositol glycan anchor biosynthesis class B)
- PPP2R5D (protein phosphatase 2 regulatory subunit B'delta)
- RUVBL1 (RuvB like AAA ATPase 1)
- SKIC2 (SKI2 subunit of superkiller complex)
- SNHG32 (small nucleolar RNA host gene 32)
- TCTN1 (tectonic family member 1)
- VPS26C (VPS26 endosomal protein sorting factor C)

Gene set: CPC005 A375 6H-cimaterol-10.0
